Gallic acid_NCI-H596
Homo sapiens, Harmonizome dataset Tahoe Therapeutics Tahoe 100M Perturbation Atlas

Gallic acid perturbation in NCI-H596 cell line (Tahoe Therapeutics)

Set type: drug perturbation
Association: gene-drug perturbation associations by differential expression of gene following drug perturbation
Measurement: gene expression by RNA-seq

Increased expression (30):
- ATXN1 (ataxin 1)
- SERINC5 (serine incorporator 5)
- ENO1 (enolase 1)
- SMURF1 (SMAD specific E3 ubiquitin protein ligase 1)
- AKAP12 (A-kinase anchoring protein 12)
- ASPH (aspartate beta-hydroxylase)
- TXNIP (thioredoxin interacting protein)
- DST (dystonin)
- PRRC2C (proline rich coiled-coil 2C)
- DSCAM (DS cell adhesion molecule)
- INHBA (inhibin subunit beta A)
- SIPA1L3 (signal induced proliferation associated 1 like 3)
- PLCB1 (phospholipase C beta 1)
- TPT1 (tumor protein, translationally-controlled 1)
- ASH1L (ASH1 like histone lysine methyltransferase)
- HSP90B1 (heat shock protein 90 beta family member 1)
- APP (amyloid beta precursor protein)
- JMJD1C (jumonji domain containing 1C)
- ELL2 (elongation factor for RNA polymerase II 2)
- LRP1B (LDL receptor related protein 1B)
- LDHA (lactate dehydrogenase A)
- MYH9 (myosin heavy chain 9)
- EGFR (epidermal growth factor receptor)
- THSD4 (thrombospondin type 1 domain containing 4)
- PABPC1 (poly(A) binding protein cytoplasmic 1)
- EXT1 (exostosin glycosyltransferase 1)
- ANXA2 (annexin A2)
- SLC2A13 (solute carrier family 2 member 13)
- RORA (RAR related orphan receptor A)
- MED13L (mediator complex subunit 13L)

Decreased expression (36):
- GAPDH (glyceraldehyde-3-phosphate dehydrogenase)
- NKD1 (NKD inhibitor of Wnt signaling pathway 1)
- PDE4D (phosphodiesterase 4D)
- ROBO2 (roundabout guidance receptor 2)
- ZC3HAV1 (zinc finger CCCH-type containing, antiviral 1)
- NAV2 (neuron navigator 2)
- RPS16 (ribosomal protein S16)
- UBC (ubiquitin C)
- FNDC3A (fibronectin type III domain containing 3A)
- ZBTB20 (zinc finger and BTB domain containing 20)
- MAML2 (mastermind like transcriptional coactivator 2)
- PTMA (prothymosin alpha)
- PGK1 (phosphoglycerate kinase 1)
- VIM (vimentin)
- TMSB10 (thymosin beta 10)
- FNDC3B (fibronectin type III domain containing 3B)
- RPLP1 (ribosomal protein lateral stalk subunit P1)
- SAMD4A (sterile alpha motif domain containing 4A)
- KMT2C (lysine methyltransferase 2C)
- FTL (ferritin light chain)
- CDH13 (cadherin 13)
- HSP90AA1 (heat shock protein 90 alpha family class A member 1)
- SNX9 (sorting nexin 9)
- MACF1 (microtubule actin crosslinking factor 1)
- ELOVL5 (ELOVL fatty acid elongase 5)
- HSPA5 (heat shock protein family A (Hsp70) member 5)
- PARD3 (par-3 family cell polarity regulator)
- PDE3A (phosphodiesterase 3A)
- LMO7 (LIM domain 7)
- PDLIM5 (PDZ and LIM domain 5)
- ITGA6 (integrin subunit alpha 6)
- CARD16 (caspase recruitment domain family member 16)
- SMYD3 (SET and MYND domain containing 3)
- HNRNPU (heterogeneous nuclear ribonucleoprotein U)
- MMAB (metabolism of cobalamin associated B)
- FN1 (fibronectin 1)
